Gene set: MM77
Species: Homo sapiens
Database: Enrichr library LINCS L1000 Chem Pert Consensus Sigs
Set type: genes differentially expressed after treatment with a drug or compound
Resource: https://maayanlab.cloud/sigcom-lincs/#/Download

Up-regulated or higher (247):
IGFBP4, TIMP4, ABCF3, YTHDF3, BCL3, XCL1, ANP32E, IL1R1, MBP, RAB6A, PPP4R1, ACSL1, JAG1, LIF, COL6A2, PVALB, ACTL6A, PTX3, DEK, KAT2B, TRIP10, COL4A1, EHD1, ZBTB18, MLPH,
ANKRD49, S100A9, ALAS2, WT1, GSDME, SPRR1B, PKM, TFRC, NAA50, MAN1C1, COL6A1, CDH11, PLOD2, SAMSN1, LY75, FBLN1, BGN, COL5A1, KRT17, HAS1, NBPF10, PDGFRA, GRAMD2B, MMP9, MXRA5,
GBP2, RELB, NNMT, TPST2, MYH10, MPRIP, EGR1, MAP3K4, CAMSAP2, PIP4K2B, WWP2, OLFML3, ITGB2, MAPK6, APOE, HBD, THBS1, ME3, COL11A1, PRKCI, TRIB1, CD74, TAGLN, MUC16, CFB,
RAP1A, GFPT2, COL6A3, VAPA, SELENBP1, CNPY3, EGR3, MXRA8, GMNN, FADD, C2CD2L, FOSB, ARG1, HBB, SUSD6, IL32, DPYD, SEH1L, SLC11A2, IGFBP1, FOSL2, SLCO1B3, HP, FERMT2, ALDH6A1,
SST, ATP8A1, COL1A2, SCRN1, PTPN1, AGTR1, KRT14, GABRE, MMP7, SORL1, COL7A1, S100A2, LCN2, COL18A1, MINK1, TBC1D4, ZC3H12A, RGS16, SELENOP, OXSR1, C7, ALOX5AP, PLXNA1, EML3, SRF,
RGS4, COL1A1, THBS2, LRP5, BDH1, SPATA20, PTGIS, HADHB, ZNF281, NAB1, GOLGA8A, POGK, AQP1, RAB2A, WWC3, CRISP3, NUP50, KLK11, LEPR, MYL12B, IGHMBP2, ARMCX2, DVL3, RAB1B, F12,
PSMD5, TFAP2A, ANKRD12, COMP, AREL1, NID2, ZNF318, SDCBP, DOCK9, SLC7A5, HMGCR, SLC12A8, GALNT10, S100A7, BCAM, CYTIP, LAMC2, MAPK1IP1L, TMOD1, DCN, PPP1CB, ZNF532, E2F3, F5, ZBED2,
ENC1, G3BP1, LAPTM4B, PSMG1, HDGF, TDO2, MSH6, S100A6, AP1M2, AP5M1, TACSTD2, EIF4G1, MEIS1, EPB41L2, SERPINE1, LTBP2, ADARB1, ATP11B, CXCL1, MMP2, CYTH1, NUAK1, TCIRG1, PPFIA1, LUM,
RHOBTB3, MBNL1, COL3A1, PPP2R1B, NAV2, ALPP, ARMCX6, FBXO34, THAP12, GCH1, PIM1, TGFB1, S100A8, ATP13A3, ATMIN, CDC20, TSPYL5, SLC4A1, RSBN1, LGALS8, RNF144A, DNM1, TSKU, GLS, KRT16,
EVI2A, PFKFB3, ATP1A1, LBH, KLK10, MUC1, DEFB1, CXCL2, FBXO7, DPYSL3, TENM4, UCP2, ACBD3, APOC3, AMIGO2, AMOTL2, DSP, ZCCHC14, CXCL8, RPIA, AHSG, ZNF672

Down-regulated or lower (241):
GNAI1, RHOB, SFMBT1, CAPN6, ANXA2, SEMA6A, CLCA1, MSMB, DAD1, IDH2, SLC26A3, SSR4, BAG3, BLNK, NME4, TRIM9, ZNF277, SLC17A3, COL9A3, PROM1, HSPA13, P4HB, CYP2J2, FBN2, TGFBI,
IGFBP3, KLF4, IFI44L, TMEM158, EIF5, PCK2, JADE3, NRN1, TPD52, ASNS, FOXF1, PDE8A, SATB2, IFI27, FCER1A, ZNF652, OSER1, SDF2L1, PTGER4, EAF2, BARD1, CD99, EEF1D, NEFM, NELL2,
TXN, HLA-DQA1, SCGB2A1, PIGP, STC2, DDIT3, OAS1, RETREG1, DLX2, CYBA, GLA, PTCH1, RFC2, CASP1, CALML4, GALNT12, RNFT1, PROCR, AZGP1, PON2, SOSTDC1, HLA-DPA1, KCNMB4, IL1B, FHL1,
PLEKHA1, HERPUD1, EMX2, GDE1, PTPRN2, TIGAR, DDOST, CSRP2, RAB20, RBBP4, MX1, NANS, CDS1, SLC47A1, SLC7A11, SERPINA1, IFIT1, MSX1, PDE4B, AKAP12, PTGS2, ITGA6, CTNND2, BBOX1, PDIA4,
BSG, HEY1, WIF1, DUSP1, FZD2, ADAM10, ZG16, ALDH1A2, CAPN9, MS4A12, EDN3, MDFIC, EIF5A, TGFA, RCBTB2, GPRC5A, NETO2, VAMP5, SLC27A2, RNF128, HILPDA, DHRS2, ZNF91, NEMP1, FABP6,
SEL1L3, HERC6, FABP5, GCG, CHP2, CYB561, CTSS, DDIT4, UGT2A3, DHRS9, TMEM230, TXNL4A, IFI6, SLC4A4, FGL2, TMT1A, SFRP1, NPY1R, LGALS4, CENPU, EDEM1, COX5B, ATF3, FKBP11, ISG15,
PSAP, ECI1, DIXDC1, PLA2G4A, HLA-DRA, CANX, PLGRKT, NPIPB3, SPINK5, HACD3, SLC6A14, CLDN8, FANCA, GPR37, ASMTL, PCCB, MYDGF, PSAT1, MAGEB2, SLC1A4, TFPI2, SLC16A6, ABHD17B, SDF4, FRZB,
DNAJB9, MUC2, ADM, MMP1, LMO2, ADIRF, IFIT3, A2M, FRY, UQCR11, OAS3, POLR2J2, LRP4, EPB41L3, ABHD11, ISG20, ZKSCAN1, ST6GALNAC2, NR2F1, SPRY2, LEF1, TXNDC15, PGBD5, SLC24A3, SPINK4,
ME2, AVPI1, MB, GPM6B, CRABP1, GM2A, CES3, AKR1C3, REG1A, NDUFA7, MAGT1, OSGEPL1, NDNF, RNF130, SDC1, PSPC1, GPX1, DNAJC7, ETNK1, ABCB1, TSPAN1, EXO1, KRT20, GNS, SLC31A1,
NUBPL, PLA2G10, MRPL40, ERAP2, PITPNC1, PIGG, DNAJC10, HYOU1, HEY2, SGPP1, ITM2C, SERPINI1, UGP2, FABP7, PNMA2, FGF13
